Organism: Rattus norvegicus
Source: Enrichr library DrugMatrix
Set type: genes differentially expressed in rat or human cells and tissues after a compound
Resource: https://ntp.niehs.nih.gov/drugmatrix/

Up-regulated or higher (335):
Nr1i2, Pelo, Upb1, Zfp354a, Hadh, Sephs2, Sult1a1, Wbp2, C13h1orf115, Apoa1, Rpl10, Cops4, Mbl1, Fabp7, Uox, Lamp2, Diaph1, Dnase1l3, Tarbp2, Dpys, Ahcy, Chd7, Rps3a, Pdia5, Minpp1,
Tmcc2, Atp6ap2, Ankrd37, Dpp7, Reln, Zfp36, Pigr, Akr1c14, Etf1, P4ha1, A2m, Prph, Gmfg, Eif5, Serpina3n, Acta2, Fmo3, Gnai3, Tfrc, Dgat2, Emc10, Ets2, Rps11, Rps8, Bri3,
Akap17a, Osbpl9, LOC498277, Abhd17c, Pnrc1, Ifrd1, Slc48a1, Rbm8a, Myh9, Mgat4b, Pcbp1, Rnaset2, Palm2akap2, Tm4sf4, Depp1, Chka, Rps6, Rpsa, Son, Use1, Sar1b, Scarb1, Srsf5, Serpina11, Prdx1,
Ctsd, Atp6v1f, Acox1, Rpl12, Smox, Insig2, Ugdh, Enc1, Ap2m1, Gpnmb, Kdm5b, Nudt4, Bnip3l, C3, Agt, Nrbp2, Slc38a2, Zfand6, Cxcl9, C1qb, Azgp1, Creg1, Cth, Hspa8, Slc25a25,
Slc40a1, Alb, Tgm2, Sult2a1, Vegfa, Secisbp2l, Junb, Ccnl1, Lyve1, Ppcs, P2ry2, Emc3, Rnf139, Rps5, Ccl6, Slc20a1, Il1rap, Plpp3, Npc2, Atp5f1a, Plg, Tat, Arl8b, Vmp1, Pttg1ip,
Cfi, Tmem150a, Hypk, Fabp4, Eef2, Pccb, Ppp1r3c, Rpl23, Dnajb9, Plpp2, Tprg1l, Hexa, Osgin1, Retreg1, Rps19, LOC302085, Rps17, Id2, Uba2, Stat3, Ctsz, Pdk4, Prodh2, Icam1, Orm1,
Clta, Ugt2b15, Cebpd, Ephx1, Dynll2, Msrb1, Rbm39, F5, Unc93b1, Itih4, Fbxw5, Pxmp4, Ube2b, Pcsk6, Cd74, Nupr1, Glod5, Egln1, Srxn1, Clic2, Gstm1, Gsta3, Emb, Trak2, Glul, Grn,
SULT1C1, Degs1, Cavin3, Pgam1, Pts, Npm1, Wbp1l, Lurap1l, Wdr1, C1qc, Mif, Shmt2, Hsd17b2, Ccng1, Ece1, Net1, Pnpla2, Gc, Uap1l1, Hspb8, Etfb, Copa, Fgb, Fth1, Cp,
Tyrobp, Ubl3, Ciapin1, Decr1, Ppp2ca, Rapgef5, RGD1563521, S100a9, Psmb4, Alox15, Cyp3a23-3a1, Alas2, Sds, Gdf15, Mat1a, Ninj1, Isca1, Psmc4, Rnf130, Rgs2, Psma2, Polg2, Comt, Slc6a13, Tsku,
Stk10, Cpt1a, Cdkn1a, Hp, Fmo5, As3mt, Hmgn1, Gck, Hmox1, Rsad2, Pgk1, Snx5, Atp1b1, Dmgdh, Plin3, Zfp36l1, Popdc2, Cd63, Btg2, Hmgcr, Cyp1a2, Vim, Gadd45a, Dsp, Capg,
Dstn, Hsd17b6, Serpina3m, Gstp1, UGT1A6, Lgals3, Pecr, Tagln2, Cxcl1, Ctla2a, Tmem14c, Slc3a2, Klf6, Hnrnpf, Glyatl2, Gda, Cdv3l1, Apcs, Rdh16, Nop53, Ero1a, Il6r, Rpp14, Rab17, Fetub,
Tpt1, Atf3, Hspa5, Slc27a2, C1qa, Tardbp, C4bpb, C4bpa, Ybx1, Sdcbp, Cisd1, Ctss, Rnf10, Tmem176a, Vtn, Psmb10, Herpud1, Col4a1, Tnfrsf12a, Hck, Lcp1, Rnase4, Serpina3c, Adamts1, Cd14,
Os9, Gstt3, Litaf, Ctsl, Pdlim1, Acp5, Mfsd2a, C1s, Cstb, Jmjd1c, Itm2c, Lrp11, Apoa5, Itih3, Ctsf, Klf9, Chpt1, Aox1, Zfp36l2, Mapk6, Gldc, Adora3, Abcc2, Klkb1, Apoa2,
Pacc1, Pck1, Zfp638, Cyp2c6, Serping1, Sirt5, Ldha, Ldhal1, Ybx3

Down-regulated or lower (265):
Slc39a4, Inmt, Micos10, Acadvl, Aldh3a2, Scp2, Timm23, Lias, Cisd3, Sh2b1, LOC685548, Ptgr1, Sdf2l1, Bag3, Spcs3, Gucy1b2, Mpc1, Ccdc126, RGD1565157, Cxcl12, Dpyd, Esd, Sec11c, Smpd1, Fkbp11,
Gchfr, Hacl1, Selenop, Sult1e1, Tst, Amfr, Tacr1, Slc22a18, Stt3b, Pfkfb1, Ei24, Mdh2, Ssna1, Abcc6, Gjb1, Exosc4, Haao, Kdelr2, Grhpr, Avpr1a, Kank1, Prkd3, Ca3, Ammecr1l, Uqcc2,
Cela1, Baat, Gdi2, Ube2g2, Mrps5, Cpb2, Fbh1, Naxe, Rps10, Cyp3a18, Ppif, Pxmp2, Apoc1, Amacr, Acad8, Tspan12, Akr1d1, Igfbp3, Ang, Laptm4b, Pah, Spp2, Fasn, Ndufb8, Qprt,
Pemt, Nedd8, Cdc50a, Slc10a1, Cyp4f6, Apoe, Rb1, Nfe2l2, Ehhadh, Alad, Hacd2, Nsdhl, Hpn, Slco2b1, Cyp2c11, Fads2, Atp5mc3, Fads1, Atp5mc2, Nr1h4, Pklr, Atp5pb, Ppa1, Slc22a1, Tmem218,
Isca2, Gnpnat1, Gckr, Mtarc2, Cyp2f4, Cops9, Nrep, Tmem50a, Lcat, G0s2, Csrp1, Cyp2a2, Maob, Dmac1, Itpa, Manf, Crem, Erlin1, HSD3B, Prdx4, Kdelr1, C18h18orf32, Chchd3, Stat2, Psma4,
Dlc1, Tmed7, Fcna, Mcee, Sert1, Kynu, Psmb3, Srd5a1, Tmem256, Dhrs3, Eif2s3, Id3, Immt, Ces1c, Kmt2b, Fmo1, Cyp2e1, Cops6, Hspe1, Rcbtb2, Nnt, Tmem97, Ndufa5, LOC100125365, Cdo1,
Nipsnap1, Nudt7, Enpep, Arhgef19, Asgr2, Mrps24, Atp5po, Inhbe, Rab38, Slc25a30, Jagn1, Bkgd, Erp29, Acly, Rps20, Cdh1, G6pc1, Cmbl, Pfdn1, Uso1, Mrpl16, Trap1, Otc, Mrpl18, Adss2,
Eif3h, Rnls, Fabp1, Carhsp1, Selenow, Ndufb11, Acadl, Atp5mc1, Mtch2, Slc46a1, Msmo1, Sdhb, Stac3, Sc5d, Mrps16, Cyb5a, Bet1, Clp1, Mrpl15, Lrp1, Rdh11, Ca5a, Pon1, Urah, Fbxo9,
Psmg1, Ibsp, Stard10, Gbe1, Cd302, Cyp2c22, Gsta2, Tmed10, Eif2s1, St3gal6, R3hdm2, Mgst1, Hao2, Selenof, Aadac, Dio1, Acadm, Ubl4a, Pdia3, Adh1c, Mrpl32, Sdhd, Gamt, Copz1, Pgrmc1,
Rnf128, Slc37a4, Rpl39, Dnajc15, Hmga2, Sec11a, Pfdn5, Phb2, Stx5, Uqcrh, Ccs, Txn1, Mpst, Lage3, Rarres2, Bag6, Serpind1, Pnp, Vps29, Map2k5, Ddc, Mterf4, Usp38, Acsl1, Uqcrc2,
Khk, Gnmt, Adi1, Tmbim6, Tubb4b, Tmpo, Vkorc1, Psmd11, Nme3, RGD1561181, Mrpl17, Ndufb5, Ivd, Cideb, Stmp1

Set: Phenylhydrazine-78 mg/kg in Water-Rat-Liver-3d
